Organism: Homo sapiens
Source: Harmonizome dataset NIBR DRUG-seq U2OS MoA Box Gene Expression Profiles
Set type: drug perturbation
Association: gene-drug perturbation associations by differential expression of gene following drug perturbation
Measurement: gene expression by RNA-seq

Increased expression (9):
- RRM2 (ribonucleotide reductase regulatory subunit M2)
- MT1X (metallothionein 1X)
- LSM7 (LSM7 homolog, U6 small nuclear RNA and mRNA degradation associated)
- ARF1 (ARF GTPase 1)
- RPS18 (ribosomal protein S18)
- S100A2 (S100 calcium binding protein A2)
- THOC6 (THO complex subunit 6)
- STOML2 (stomatin like 2)
- C6orf58 (chromosome 6 open reading frame 58)

Decreased expression (2):
NME1-NME2, PROC

Gene set: DA-79-ZD74_0.1uM
Dose=0.1uM, Acacetin, Melanin Inhibitors;Xanthine Oxidase Inhibitors targeting XDH (Novartis, 5280442)
Link: https://pubchem.ncbi.nlm.nih.gov/compound/5280442
